Cell-essential genes in NSC-U5
Homo sapiens, BioGRID ORCS

This data set contains 3 ambiguous gene names and 75 unknown genes that were not loaded into ORCS.

Cells: NSC-U5 (Neural Stem Cell Line)
Setup: Timecourse, 21 Days
Phenotype: cell proliferation
Library: GECKO (CRISPRn, knockout, Cas9)
Format: Pool, negative selection
Genes scored: 18076
Analysis: BAGEL
Hit criterion: Score.1 (Bayes Factor) > 3.0
Study: Toledo CM (2015), PMID 26673326

Hits (1933):
ATP6V0B, PTPMT1, TSEN2, PSMB4, EIF6, LAS1L, AIFM1, HEATR1, NDUFS2, NUP93, PSMA5, TAF1C, DHX15, PDCD2, EIF2B4, RRP9, CIAO1, TRAPPC4, HSPA8, GEMIN5, LETM1, RABGGTB, HSCB, POLR3A, POLR2D,
CEBPZ, HDAC3, DCTN1, HCFC1, UBE2C, RBBP6, GABPB1, EBNA1BP2, PFDN2, RPS8, NLE1, PRPF6, NDUFAF3, YARS1, TBP, GINS3, GPN3, ATP6AP1, NOP14, EEF2, WDR26, ARIH1, ARMC7, POLR3H, MCM3AP,
NAT10, RACGAP1, SNRPD3, TOP2A, UROD, CIAO2B, TRAPPC11, TAF9, CTU2, FBXO5, PPWD1, HAUS7, MCM7, HNRNPU, DDX59, DARS1, XRN1, CHMP2A, LSS, POLR3B, WDR55, LIN54, UFD1, RBX1, KRI1,
NAA30, PSMB3, CTCF, SNAP23, AURKB, CHMP3, CCNA2, COPB1, CTDP1, EIF2S1, SARS1, IMP4, POLR1E, VHL, TPX2, PSMG3, DBR1, PARN, CSTF3, EXOSC10, ORC6, TSG101, POLD3, TICRR, RPA3,
MTREX, DCLRE1B, NOC4L, MED14, MCM2, AFG2A, CCT3, RCC1, LSM4, TPT1, LSM2, SS18L2, PPP4R2, RPL8, ATP6V0C, SART3, PRPF38B, KIF18B, VARS1, RPS3, XAB2, MCM6, DOCK7, SNRNP25, RPS6,
NR2C2AP, DHX36, TAF3, DYNC1H1, PMPCA, MED8, TSEN34, PI4KB, LSM11, VPS25, ALG1, FARSB, CDC25B, NVL, NFS1, FNTB, EXOC7, NELFB, RPL14, RTF1, DDX24, ACTL6A, PMF1, SOD2, MIS18A,
HAUS5, BRF1, DNM2, MAD2L1BP, RPS13, CENPE, CTU1, SYS1, PSMC2, CRCP, PPAN, MDM2, MSI1, EIF3A, PSMA7, RUVBL1, KIF2C, BCL2L1, CHEK1, RANGAP1, FBXW11, ANAPC4, UTP20, ARL2, WDR43,
SMC1A, LAMTOR2, GFM1, HMGCS1, PSMB2, WWTR1, RPS20, NOL12, ERCC2, SMU1, RPS5, NUP88, VPS28, HJURP, TSEN54, FARSA, ARPC4, ERCC6L, KANSL2, MCMBP, TRIP13, ZNHIT6, PINX1, NRF1, CHCHD1,
QRICH1, PES1, COPG1, DGCR8, YARS2, DNAJA3, ATP5F1D, CCND1, GAPDH, RPL30, MDN1, GEMIN6, CDCA8, SF1, SMG7, SNRNP200, CPSF1, NIP7, SRSF10, UTP4, SRRM1, NAA25, WDR1, NDUFB10, RACK1,
EIF3B, FXN, GEMIN8, HYOU1, RIOK1, RPL28, DHX33, NCAPD2, ARPC2, PRPF31, LSM5, SFPQ, SNRNP27, BRIP1, RPL35A, AURKA, NOLC1, PSMA3, IPO13, GLRX3, ARCN1, GNL3L, RBM17, POLR2C, NDUFA13,
PSMA4, NDC80, EXOSC8, NFYC, GNL2, THAP1, DDX39B, DPH3, SPC24, PRPF19, UXT, ABCB7, WDHD1, EXOSC1, TCOF1, SMC5, EIF3D, HSPA14, SRSF3, TOMM40, PSMG4, MOB4, TINF2, TUBB, DCTN3,
WDR73, POLR2E, DHX9, EIF2S3, PSMB7, NAA20, TCP1, RPA2, INTS6, COG4, EIF3H, MRGBP, CDC7, DDX3X, BARD1, TERF2, FDPS, CDAN1, TMEM258, MAK16, CEP192, TSR1, FASN, ELAC2, CENPL,
OTUD5, MRPL12, EAPP, CDIPT, CREB1, DNAAF10, STX5, GET3, GTF3C1, CDK6, RNGTT, SMG5, MRPL33, TUT1, BUB3, HINFP, LARS1, CENPI, FBL, PCNA, THAP12, VARS2, EIF2B1, POLR1H, EXOSC5,
CDC20, CSTF1, VCP, POLR2L, KDM2A, DPAGT1, WARS1, LRR1, ALG13, WDR74, SLC25A26, ECD, SOD1, EIF1AD, EIF2B3, OGA, HARS1, NSL1, SNAPC2, TXN, PRPF40A, ATP5ME, PRMT1, DDX5, RABGGTA,
DHX38, MRPL47, ALG11, KAT8, WDR46, COX5B, CDC23, METTL16, RPL23, RAN, PGS1, GOSR2, MRPL53, REV3L, CBX4, GRWD1, PRPF3, FANCL, NMD3, MRPS18A, EIF2B2, PLK4, POLR3K, NDUFB9, EXOSC4,
ATP6V0D1, MRPL9, VPS13D, RPP21, CCNH, VPS54, PSMD6, HAUS3, BANF1, PSMA2, MDM4, E2F1, YEATS2, RPS11, PLK1, COX5A, MED26, RPL13, CNOT2, POLR1B, THOC1, POP7, RPS15A, RPL10, RPA1,
BPTF, EIF5A, PCF11, CDK9, CHMP6, WDR33, COX6B1, POLE, SFSWAP, BUD31, TAF4, PFDN5, DDX56, EEF1A1, ARMC5, POLE3, WDR3, CHTF8, PDE4DIP, SEM1, GTF2E1, NAA15, RNASEH2C, SRRM2, TTI2,
PRIM1, NOP16, CDC45, SMC2, BDP1, ATP2A2, DHDDS, SEC61A1, TUBGCP4, RCL1, UTP23, UQCRFS1, ELOB, CENPM, EIF2B5, POLA1, PSMB1, DDX23, MMS22L, SNRNP70, POLR2F, RPS7, CCDC74A, AC008073.5, RPL6,
RSL24D1, NOC2L, NCAPG2, DNAJC11, ATP6AP2, OSBP, USP5, RIOK2, DIMT1, PDRG1, RRM2, YAE1, ATP5F1A, HSD17B10, BRF2, MTG2, SPRTN, PHAX, WDR18, NOP2, ERCC1, SSRP1, DDX55, ANAPC2, MRPL20,
GGPS1, RFT1, ATP6V1B2, PPP2R1A, NBAS, MASTL, TRMT6, NDE1, NOP10, KRR1, ACSL3, CDC16, SNX17, RPS21, GPI, PTPN23, TIMM29, IPO11, TTC27, TAF1B, DMAP1, TEDC1, EFL1, PSMA6, NCAPD3,
OXA1L, NUP42, SNU13, MED20, POLR2A, BCL2L2-PABPN1, DDX27, POLR3C, CUL1, NOM1, HAPSTR1, ANAPC13, RAD51C, ERH, NUBP2, EIF2S2, PSME3, RFC3, POLR1A, RFC5, MIMS1, USE1, NOP58, PPP2CA, PSMD8,
SF3B4, GLE1, PTCD1, FTSJ3, DCTN2, SF3B3, EXOC1, MTBP, ARFRP1, TELO2, POLR2H, ACTR6, YPEL5, ARGLU1, AFG2B, GTF2A2, SAMD4B, EED, RPL4, DAXX, URB1, UBE2D3, TPI1, DYNLRB1, CKAP5,
NSMCE4A, DUSP12, NUTF2, SF3B1, RBM14, GTF2B, ANAPC5, SF3A2, UTP14A, OSGEP, KIF4A, PABPC1, DDX49, SNAPC4, EIF4A3, PRPF38A, SON, INTS8, THOC7, DCPS, SSU72, BORA, KLF16, CXXC1, EXOSC7,
ZPR1, PELP1, GRPEL1, TNPO3, USP39, MED30, C19orf25, PPP1R10, PTK2, NOPCHAP1, RPS9, DNAJC2, NAA50, NOL10, XRCC6, NUDCD3, TAF5, XPO1, SRP68, TEDC2, SRSF2, NXF1, RPL11, SRSF7, EIF4G1,
LTO1, RPS18, PAK2, PUF60, TRNT1, RPP40, ABT1, SLC39A7, ISY1, PSMD12, ATP6V1F, NRDE2, INTS7, ALDOA, UBL5, DDX42, CDIN1, LSM14A, FANCA, DLG5, PMPCB, BOD1L1, PRMT5, MCTS1, NUP133,
GAGE2A, ASH2L, TBCD, POLR1C, TTF1, SEC13, RPL38, NPLOC4, CIAO3, PPP4C, ATP6V1C1, TIMM10, PCID2, EXOSC2, XRCC5, CCT4, PRP4K, NARS1, SPDL1, POLR3E, DTL, ACIN1, OIP5, NOB1, FOXD4L5,
RPL7A, RAE1, GID8, LAGE3, UBA2, DIDO1, PNO1, PKM, ELOC, TUBE1, RPL29, GTF3C4, NOL6, WDR70, NCBP1, RPL34, COPS6, SNRPA1, UBE2I, PCBP2, ATP5F1B, PHF8, PLRG1, CHMP7, ERCC3,
RPL13A, KAT14, MAEA, EXOC4, PHB2, NDOR1, POLR1F, CNOT3, DDX47, CDS2, RPS27A, PGGT1B, UBE2H, GGT1, GINS4, GTPBP4, SQLE, NUBPL, E4F1, NKAP, CCNK, MRPL49, DHX8, ZNF732, TUBG1,
RPL37, CHD1, CEP85, GUK1, ACTR1A, TOMM22, CPSF2, UTP25, MAD2L1, ANKLE2, UBE3D, COPA, DDB1, ELP5, RFWD3, RPS12, EIF4E, THOC2, SEC16A, VPS72, CCT8, LSM7, DNAJC17, RMP64, KTI12,
SNRNP40, TRAIP, DDX41, MED21, MRPS2, MRPL35, DRAP1, ANAPC11, HTATSF1, TUBA1B, NSA2, EXOSC9, YKT6, MRPS24, HAUS8, GPS1, SAE1, EWSR1, GTF2H3, INTS10, SACM1L, RPL27A, RPL9, RBMX, RAD21,
RIF1, PNN, ELP6, TARS1, DDX21, YEATS4, RPL36AL, TEAD1, WDR89, YJU2, RPS19BP1, UQCRB, PPP1R8, IGBP1, ISCA2, TOPBP1, PDCD11, COX7C, RNPS1, RPL32, ANKRD49, TAF12, TTC1, KCMF1, FSAF1,
RPL36, SGF29, ZEB2, SRSF1, TEFM, RPS14, TUBGCP2, MRPL13, LONP1, SLC25A28, INTS1, CTSW, ZZZ3, CABIN1, PRPF4, POTEG, NUTM2A, CDC6, BUB1B, POP5, GPN2, LSG1, FAU, TUBGCP3, EFTUD2,
ELL, DOHH, ZNF593, NAE1, NDUFAF5, NAA38, DDX20, RBM28, ERAL1, ZNF207, WDR5, ZNF808, COG2, YY1, AATF, GNB1L, ZNF680, AASDHPPT, ZW10, POLRMT, PSMD1, DR1, UBTF, RFC2, SRF,
SUPT6H, SMG6, SRP19, SPC25, CYC1, RPS29, MMS19, TNS3, POLD4, TIPIN, PFDN6, MRTO4, HYPK, ANAPC10, ARPC3, IPO9, KPNB1, TONSL, TLN1, USP37, HSD17B7, NDUFS7, NDUFAF8, PSMG1, FIP1L1,
CENPF, POLD1, SRP14, RPS25, ALG14, ERCC4, DDX51, RPL37A, SUGP1, H2BC21, PMVK, GEMIN7, BRCA1, MRPS14, CINP, MRPL17, ZNF236, USP36, MRPL21, CCT2, ALG2, OR11H12, HAUS1, FURIN, POLR1G,
VEZF1, SKA1, U2AF2, PDCD7, EIF5B, INTS15, TMED2, RFC4, GINS2, DCTN4, TFAM, NEDD1, MYBL2, GTF2E2, MEPCE, RSL1D1, EAF1, GPATCH4, CFAP298, NDUFA3, PSMD3, ETF1, SUMO2, MRPS12, CHERP,
MARS2, UBE2T, GAR1, SEPHS1, PLEKHJ1, CRNKL1, ILF2, IRS2, TBL3, MRPL22, KDSR, HMGCR, NDUFA10, SYMPK, GFER, TTI1, CSE1L, CENPW, COPE, CRKL, WDR75, RBM25, PPA2, TAF2, KMT5B,
NFYB, NDUFB1, PEF1, DAP3, INTS12, DCTN5, CIRSR, RPL19, ITGB1, COA3, MYSM1, MED11, POLR2B, ACAT2, RBM12, MSL1, RRP1, NSMCE3, RHEB, MCM5, MRPS30, METTL17, MOCS3, TIMELESS, UBE2M,
TP53RK, SNRNP35, PSMD4, DIS3, ENY2, SNAPC1, ZSWIM7, PARK7, XPO5, TRAPPC8, CCDC59, PSMB5, SKP1, USPL1, ZWILCH, RPL18, RPS28, COX6C, ATR, RPL15, PPP1CB, SLC25A5, FERMT2, DDX1, WRAP53,
SNRNP48, TRIAP1, TAMM41, SLC27A5, NPAT, CENATAC, RPP14, UTP15, CWC22, RMP24, TRIM37, VPS53, TUBGCP6, PRC1, RTRAF, DDX6, PARS2, NUCLEOLIN, TXN2, SRCAP, TRMT61A, CNOT9, MAX, RHOA, SLX4,
GET4, NDUFAF6, IGF1R, PPP1R12A, LENG8, LCE3D, DCP2, DDX52, POMP, BET1, C1D, PCBP1, RNF113A, SNRPF, ST13, RPS19, BMS1, GABPA, HSPA5, PHF5A, RBMX2, ZFAND3, RPL26, POLR2G, MRPL10,
RPL24, MVD, SPSB3, DHX16, CENPC, EEFSEC, PSMD13, CTAGE9, ZNF830, FKBPL, NDUFAF7, SNRPC, MRPL27, IMP3, LENG1, ZNF546, RPL18A, SBNO1, NDUFAF1, KANSL3, ATP6V1A, LMNB1, MATR3, DCTN6, PRAMEF16,
CCT7, NUP58, HAUS4, CCT5, IPO4, NDUFAB1, DAD1, NOTCH2NLA, RBM33, UNC50, RPL31, KDM4B, SF3B2, RAD51B, POLR3F, GFM2, NCAPH, TRMT112, NAPA, CCT6A, POLR2I, NAA10, SLC25A3, MRPL36, ELP1,
PIK3CA, SNW1, MCM4, SCARF1, RPL5, ORC3, LCE2C, TSLIG1, ZNF736, HNRNPL, COA5, UBR4, PDCL3, INCENP, PGLS, EXOSC6, NDUFB4, SNIP1, MRPL11, SETD1A, BMI1, PREB, HNRNPH1, RPS24, BCAS2,
DARS2, RPL27, MRPL28, AKIRIN2, POLR2K, POLD2, NCAPG, NDUFS3, EXOC3, MTRNR2L3, CCNJL, SUPT5H, PARVA, UBE2S, SAMM50, CUL2, ANKRD17, XRCC4, NDUFS5, FAAP24, RRP36, CDC5L, NDUFA11, TIMM22, NUMA1,
NOL9, COQ2, ZBTB17, TIMM44, EIF3K, EIF1AX, RIMBP3C, KIF22, DDX17, MYBBP1A, GINS1, RPN1, SHQ1, BIRC5, DTYMK, RPF1, NHP2, ATP5PD, PSMB6, MTRES1, RPL7L1, MZT1, FANCG, NUP153, TBCA,
RTEL1, CARS2, NRDC, SNRPB, UBA52, CPSF4, INTS11, PWP2, ANAPC15, MRPL41, OBP2A, CHD8, ADO, SCGB1C1, COG1, TRIB2, LEO1, RBBP4, LAMTOR3, BRIX1, TMED10, SRFBP1, NUDT21, DMRTA1, SSX1,
BCCIP, RBBP5, GEMIN4, INTS9, DDX31, UBASH3A, CPOX, RRP15, NUTM2D, DDX18, NAF1, ZNF34, AMH, VMA12, DOLK, WDR82, PRAMEF18, TAF6, DET1, ACTR3, DDX10, SUPT16H, MNAT1, RNF20, PPIE,
ATP5PB, DICER1, RPLP2, ZNF226, SPOUT1, RPP30, MRPS34, CCDC86, SF3B5, ESS2, KRTAP2-3, RP11-173D9.3, EIF5, NACA, RMI1, TNNT2, ARL17A, MRPL51, TANGO6, SPAG5, CWC25, ISCU, GUSB, RRP12, ISG20L2,
BAP1, STX18, MFAP1, RPS16, IARS2, FEN1, HS6ST1, RNF10, UBA3, SSB, C11orf87, CENPA, ZNF836, MRPL39, NELFCD, VCX3B, RRM1, IFNL3, MRPL3, TBCE, EDF1, MED4, ZCCHC9, KIF12, MED22,
CTC1, RPL12, PSMD2, HIKESHI, BANP, COP1, RBM19, POC1B, RPS2, TADA3, PRKCH, TMED8, FOXM1, CDCA5, LSM3, POLR2J, SRP54, RNPC3, SPTSSA, TOMM20, PSMC3, NEDD8, OR2T27, DHX30, GRK7,
BCS1L, SRRT, TSR3, LMTK1, MSLN, AKR1B15, MRPS18B, RPL7, PPP2R5B, U2AF1, DPH6, PKD1, NSMCE1, ZNF737, PPIL1, SAP18, CDC40, KRT71, TRAPPC3, UPF1, ILK, PSMD7, MRPL1, C1orf105, TUBB4B,
PRRC1, SLC39A10, TPRKB, SH3BP5L, DLGAP5, ZNF580, TAF1, GLRX5, FLYWCH2, MRPL46, JAKMIP2, RPS26, NCAPH2, MRPL23, SPATA31A6, MRPS16, ASH1L, ELP3, ZNF138, CCL13, SEC61G, RPS4X, MT4, MMP24, DSN1,
UTP18, PA2G4, OR1D5, UBA1, RPS10, PPM1D, DYNC1I2, ZNF93, RPAIN, KCNJ12, CHP1, FANCB, COX4I1, PALB2, NOL7, PLEKHG4B, RPL23A, NDUFA5, RUVBL2, APC, ACTR2, TMEM242, MRPL34, MVK, KAT6A,
FGF17, AURKAIP1, HNRNPA2B1, XRCC1, THAP11, SLC68A1, ATP13A1, MBD3, AC091060.1, ZNF25, MCPH1, CPSF6, EHMT1, FANCD2, NGDN, CEP295, PIK3C3, CAPZB, HMGN2, SIGLEC15, CLASRP, WDR24, GNG3, PIK3R2, KRTAP2-4,
POU3F2, INO80B, MRM2, DYNLL1, MYL11, WDR59, THG1L, ATXN2, ATXN10, ZNF679, COA7, REXO4, CCAR1, TUBGCP5, HARS2, RAC2, UNC119, RBM39, ITGA7, DONSON, MCL1, CENPP, ATP5MG, ARIH2OS, ACTR3B,
RBM48, ZNF675, PRELID3B, SOX2, IFNA21, MICALL2, SNUPN, TXNRD1, CTNNBL1, SAFB, RARS2, NDUFS1, MTERF4, SPTLC1, CORO1A, RBMS1, TOP3A, HSPD1, GNPAT, GPS2, MED17, NDUFA8, KIF15, OGFOD1, MRPL57,
MALSU1, CLUL1, PPRC1, NFYA, MCM9, SEH1L, HMBS, IARS1, IL17C, ZNF622, UPK3B, NDUFB2, CATSPER1, FAAP100, PET117, CENPN, VIRMA, ADAT3, GXYLT2, HSP90B1, HLF, PHF12, TOX4, CDT1, SMARCAL1,
FAM32A, SYNDIG1L, FBXO17, ATP5PO, PSMD14, FCGR1BP, ZC3H8, GPN1, POMK, LINC02693, VPS52, LCE1A, FOLR2, PFDN4, PSMC4, PABPN1, DROSHA, PTAR1, TTC28, GET1, FAM174C, AIRIM, CDK1, SPOP, CDC37,
CPT2, RP11-110H1.2, KIF23, EVA1C, MTOR, CSTL1, LYRM4, YPEL1, TEX10, BYSL, C8G, ZNF585B, EXOSC3, ACBD7, SLU7, MRPS28, GPC1, SLC35B1, MRPL38, LCE3E, TSFM, TFB2M, RHOXF2, RAD17, RPTOR,
TAF7, ARMH3, MLLT6, GRB2, NUP62, WDR25, MT1E, INKA2, UQCRH, CHCHD4, SDAD1, PSMC5, COX17, RSU1, DDX54, MED7, EPC2, SPPL2C, ZCCHC7, RER1, RPS15, DNLZ, CHD4, CMTR2, SNRPD1,
SMC3, CHAF1B, GBF1, NELFE, DPY30, ICE2, URB2, ZNF565, UQCC2, EXOC8, C6orf136, WBP4, INTS2, DGCR6, MMP13, IGSF23, RNPEP, SCO2, NOC3L, PKN2, POLG, VMP1, TXNL4B, ZNF586, ZNF223,
LRPPRC, KLHDC3, CCDC12, POLE2, CMTR1, AIP, TULP4, POLR1D, ALKBH5, NDST2, COPB2, FAM50A, TFIP11, REXO2, HIGD2A, DENR, LIN52, ATP6V1E1, EVA1B, ZBTB34, LYRM2, MT1A, HCFC2, PAF1, FANCC,
PDGFC, LARP4B, PSMG2, METTL2B, FZD9, CDH2, TWNK, AMN, PRPF39, WAC, PLXNB2, DDX19B, ZNF445, ANKRD20A1, PLA2G4D, EBF1, PAK1IP1, RPE, KIF18A, IRS4, CCNB2, LAMTOR5, SMC6, SLC35F6, KNTC1,
AC005324.8-001, RPN2, HNRNPA0, CSNK1A1, PPIF, TOE1, KNL1, YBEY, RPLP0, AIMP2, RPP38, INTS4, ZC3H18, PHB1, ATP5PF, ZNF28, MRPL16, SBDS, CTDSPL2, KDM5A, CHRM1, NDUFB5, GFRA4, TRMT10C, ZNF221,
MT1B, STIP1, NRBP1, POLG2, ATL2, ZYG11B, DAPK2, LIG4, BIRC6, COA6, TM6SF2, MRPL50, KRTAP12-1, ZBTB7A, PPAT, NBPF10, IK, ANKRD11, ASXL1, MED10, CDRT15L2, CCR10, SAR1A, FARS2, DKC1,
MCM8, MPHOSPH10, UPP1, BCL2L2, IFRD2, FIMP1, PRAMEF13, UTP6, AARS1, NDC1, FAM90A1, XCL1, TIMMDC1, FIGNL1, ZMIZ1, COX7A2, RPS6KL1, IWS1, DMRT3, KCTD14, FDFT1, MTFMT, MRPL4, HEATR3, CA9,
WDR77, TOMM20L, TIMM50, UVRAG, STUB1, PKN3, TM4SF1, PTMA, ABCE1, ICOS, PTDSS2, RAB1A, CYB561D2, JMJD4, ISCA1, MED28, CSAG1, EIF4H, SKA3, METAP2, ZNF486, CENPH, ATAD3B, GTF3A, CHMP1A,
MISO1, KRTAP4-11, BNIPL, RCC1L, PPP2R3C, CLTC, NDUFC2, CHCHD5, SASS6, PSG3, CKS1B, RPL39, UQCRC2, AGK, CCNE2, FAHD2B, UQCC1, DPY19L3, HYI, SLFNL1, SREK1, FANCE, MAGEA12, PFN1, CMPK1,
NANOS3, ZBTB35, INPP5K, FDXACB1, NAA40, OR4F15, NUBP1, ZC3H3, H2BC13, MRPL24, MPZL2, AGPAT2, MRPS9, MIPEP, GPR6, BEST4, ZNF45, NIFK, CHMP4B, KRTAP4-9, RIMBP3B, ADAT2, ZNF98, ZNF26, TMEM150A,
SART1, EXOC2, PRR22, PPM1F, RAB6C, SDHC, COX6A1, ARAP3, SSBP1, PPFIA4, RNF17, SNAPC3, BRD4, INO80, GLP1R, TSEN15, LINC01465, MRPS21, C6orf118, RSPRY1, PQBP1, CBY1, LEP, IFFO2, QRSL1,
DDX46, CLCNKB, MTIF2, F2R, CCDC124, SACK1H, KATNB1, MICOS13, SF3A3, ZNF213, MED25, ALG6, ORC5, TUBG2, HECTD1, C9orf78, PTTG1, COMMD8, TEN1, SHLD2, POP4, VPS26C, CDR2L, VEZT, DSCC1,
RNF31, POTED, TPSG1, LRRC37A3, RPLP1, NDUFA2, GTF2F2, COX4I2, GSTT1, EIF3I, HDC, TXNDC16, HAUS2, NKTR, REXO1, KRTAP5-8, ZBTB12, PNRC1, KIF11, GTF2H4, PGAP3, BRAT1, CCDC137, GPR20, RIOK3,
PYY, ATF5, YJU2B, MRPL54, SEC61B, DNAJC9, MAP1S, HUWE1, GNL3, FECH, SNX22, DNAH1, IFITM2, NOL11, XAGE3, PRAMEF11, CLEC3B, TUSC1, RRP8, VPS18, RNASEH2A, KIN, ECT2, SOBP, CYP2B6,
MRPS10, PIGY, SAP130, SDE2, TRAPPC9, NDUFAF4, CLDN14, ZPLD1, BRD8, ZNF43, ESPL1, CEP350, LIG1, SLC35E1, ACLY, SUZ12, VRK1, EID2B, OR6C65, CEP152, ZNF217, COL6A2, HCCS, NUP160, MICU2,
VEGFC, TRPC6, THOC6, BRAP, BNIP1, COG3, HERC2, CTAG2, THAP7, COPS4, NSMCE2, MMAA, PPIL2, CD86, SRBD1, CLK3, POP1, KRTAP4-8, KIF7, NUDT17, TRAPPC12, PDS5B, NDUFB11, PPIA, YBX2,
TMEM171, GBX2, RAD9A, VMA21, IRF2BP1, CEP250, CRIP1, MRPL44, TCEAL3, DCUN1D5, CPAP, RPRD1B, KPNA7, AARS2, GRHL1, PPY, ARMC1, EIF4ENIF1, RRP1B, TAF1A, FNTA, SNRPA, PITPNA, EBI3, RTCB,
CCDC90B, MRPS35, TUBB2B, VMA22, LAMTOR1, SRPRA, TARS2, VASN
